Organism: Homo sapiens
Source: Harmonizome dataset Tahoe Therapeutics Tahoe 100M Perturbation Atlas
Set type: drug perturbation
Association: gene-drug perturbation associations by differential expression of gene following drug perturbation
Measurement: gene expression by RNA-seq

Increased expression (100):
- HSP90AA1 (heat shock protein 90 alpha family class A member 1)
- EEF2 (eukaryotic translation elongation factor 2)
- SRRM2 (serine/arginine repetitive matrix 2)
- GBE1 (1,4-alpha-glucan branching enzyme 1)
- INTS6 (integrator complex subunit 6)
- LDHA (lactate dehydrogenase A)
- KRT18 (keratin 18)
- APLP2 (amyloid beta precursor like protein 2)
- ENO1 (enolase 1)
- FAT1 (FAT atypical cadherin 1)
- MYH9 (myosin heavy chain 9)
- ZSWIM6 (zinc finger SWIM-type containing 6)
- SPTAN1 (spectrin alpha, non-erythrocytic 1)
- CTBP2 (C-terminal binding protein 2)
- VEGFA (vascular endothelial growth factor A)
- FTH1 (ferritin heavy chain 1)
- LRRC23 (leucine rich repeat containing 23)
- EZR (ezrin)
- HSP90B1 (heat shock protein 90 beta family member 1)
- P4HB (prolyl 4-hydroxylase subunit beta)
- EIF4G2 (eukaryotic translation initiation factor 4 gamma 2)
- ERRFI1 (ERBB receptor feedback inhibitor 1)
- LOC112694756 (uncharaterized LOC112694756)
- MCL1 (MCL1 apoptosis regulator, BCL2 family member)
- ANXA2 (annexin A2)
- CEMIP2 (cell migration inducing hyaluronidase 2)
- BRD2 (bromodomain containing 2)
- ZNF638 (zinc finger protein 638)
- AHNAK (AHNAK nucleoprotein)
- HSPA8 (heat shock protein family A (Hsp70) member 8)
- AKAP9 (A-kinase anchoring protein 9)
- RPS6 (ribosomal protein S6)
- NDRG1 (N-myc downstream regulated 1)
- PLOD2 (procollagen-lysine,2-oxoglutarate 5-dioxygenase 2)
- ITGA2 (integrin subunit alpha 2)
- TPT1 (tumor protein, translationally-controlled 1)
- RAB7A (RAB7A, member RAS oncogene family)
- ASPH (aspartate beta-hydroxylase)
- HIVEP2 (HIVEP zinc finger 2)
- SLC2A1 (solute carrier family 2 member 1)
- HSP90AB1 (heat shock protein 90 alpha family class B member 1)
- RPS3 (ribosomal protein S3)
- ITGA3 (integrin subunit alpha 3)
- RSRC2 (arginine and serine rich coiled-coil 2)
- PLEC (plectin)
- POLR2A (RNA polymerase II subunit A)
- TENM3 (teneurin transmembrane protein 3)
- FUS (FUS DNA/RNA binding protein)
- EEF1A1 (eukaryotic translation elongation factor 1 alpha 1)
- RPS12 (ribosomal protein S12)
- SFPQ (splicing factor proline and glutamine rich)
- EIF3A (eukaryotic translation initiation factor 3 subunit A)
- DDX5 (DEAD-box helicase 5)
- GOLGB1 (golgin B1)
- KIF5B (kinesin family member 5B)
- GAPDH (glyceraldehyde-3-phosphate dehydrogenase)
- PPP1R15A (protein phosphatase 1 regulatory subunit 15A)
- DIAPH1 (diaphanous related formin 1)
- LOC102724023 (glutamine amidotransferase class 1 domain containing 3B)
- AGAP1 (ArfGAP with GTPase domain, ankyrin repeat and PH domain 1)
- SLC2A3 (solute carrier family 2 member 3)
- DST (dystonin)
- ARIH1 (ariadne RBR E3 ubiquitin protein ligase 1)
- PKM (pyruvate kinase M1/2)
- FOS (Fos proto-oncogene, AP-1 transcription factor subunit)
- MYO1E (myosin IE)
- DNAJC5 (DnaJ heat shock protein family (Hsp40) member C5)
- FLNA (filamin A)
- CRIM1 (cysteine rich transmembrane BMP regulator 1)
- MYCBP2 (MYC binding protein 2)
- SEPTIN9 (septin 9)
- RPL26 (ribosomal protein L26)
- USP47 (ubiquitin specific peptidase 47)
- SAMD4A (sterile alpha motif domain containing 4A)
- TPM3 (tropomyosin 3)
- PFKFB3 (6-phosphofructo-2-kinase/fructose-2,6-biphosphatase 3)
- DNAJA1 (DnaJ heat shock protein family (Hsp40) member A1)
- RCC1 (regulator of chromosome condensation 1)
- AKAP12 (A-kinase anchoring protein 12)
- PIK3R3 (phosphoinositide-3-kinase regulatory subunit 3)
- EGFR (epidermal growth factor receptor)
- RUNX1 (RUNX family transcription factor 1)
- KTN1 (kinectin 1)
- DSPP (dentin sialophosphoprotein)
- GPHN (gephyrin)
- BNIP3L (BCL2 interacting protein 3 like)
- POTEF (POTE ankyrin domain family member F)
- WWC1 (WW and C2 domain containing 1)
- GTF2B (general transcription factor IIB)
- SON (SON DNA and RNA binding protein)
- MYL6 (myosin light chain 6)
- EIF4G1 (eukaryotic translation initiation factor 4 gamma 1)
- SLC9A1 (solute carrier family 9 member A1)
- TPI1 (triosephosphate isomerase 1)
- ANKRD11 (ankyrin repeat domain 11)
- ASH1L (ASH1 like histone lysine methyltransferase)
- RPS18 (ribosomal protein S18)
- HNRNPC (heterogeneous nuclear ribonucleoprotein C)
- RPL37A (ribosomal protein L37a)
- B2M (beta-2-microglobulin)

Decreased expression (100):
PTMA, HSPA5, ARL6IP1, NUCKS1, TOP2A, TMSB10, CENPF, RPS24, MKI67, RAD51B, KPNB1, SCD, DIAPH3, ERO1A, RAD21, SMC4, PRELID2, DLG1, TUBA1B, TMEM263, RPL35A, ANLN, RPS21, FDPS, HMGA1,
ARL5B, IARS1, PIK3C2A, CNOT2, APOLD1, MON2, SEC31A, ZNF207, PNISR, NSD3, PDE4D, GNAS, PLAUR, LCORL, COPB2, TUBB, HMGB2, XPO1, MYL12B, WDR45B, S100A6, ARF4, HMGB1, STARD4, S100A9,
SCLT1, EIF2S3, RAB6A, POU2F1, HNRNPA2B1, TPX2, USP3, ESCO1, PERP, GLG1, SGO2, GARS1, KNL1, ASPM, PGK1, RPLP0, GAS2L3, HSPD1, CENPE, SLC25A36, KHDRBS1, SUCO, APBB2, PRKRIP1, CDK19,
SLC25A5, NPEPPS, TUBA1C, ZNF511, RPL27A, RHOBTB3, RAB1A, RAB5A, MIB1, TM9SF3, CKAP2, ASNS, WSB1, KIF18B, PPP2CA, TMEM123, PHIP, INSIG2, GOLT1B, ANK3, PDK3, PRC1, PAN3, PTGES3, SLF2

Gene list: TAK-901_HCT15
TAK-901 perturbation in HCT15 cell line (Tahoe Therapeutics)
